# BRD-K33061098

Organism: Homo sapiens
Source: Harmonizome dataset LINCS L1000 CMAP Chemical Perturbation Consensus Signatures
Set type: small molecule perturbation
Association: gene-small molecule associations by differential expression of gene following small molecule perturbation
Measurement: gene expression by L1000 assay

Increased expression (94):
SCRN1, TCF7L2, KIT, SEMA6C, SPINT1, SLC8B1, RAB3A, SLC5A5, DRAM1, ANKLE2, TEX28, ERMAP, EPB41, DTX2, PKD2L1, GLT8D2, DHX32, SLC9A2, UBE2V1, OPN3, CLDN4, ANGPTL8, PPP3CA, PDIA3, IL15RA,
FNDC11, IL16, FADS1, PCBP2, ITGB6, SLC6A9, TSHZ2, FEM1B, CLDN8, DOP1B, EPPK1, H2AC13, RAPSN, SMAD4, PRRG4, TP53AIP1, MPHOSPH8, CRTC1, EML2, ELP6, FAM32A, HIRA, GGPS1, SP100, TEX13B,
TARBP1, NTM, PLCG2, CD300C, FOXN3, NIPAL2, SLC29A3, GCGR, COL10A1, ABHD4, KCNN1, ST3GAL4, GANAB, PNMT, KCNF1, LSS, FOXI1, SPAG8, PCDHA3, DEGS1, FBN1, KLF3, ANGPT4, HTR5A, UBXN4,
RREB1, R3HDM1, GPR137, RAB4A, BICDL1, DOC2B, MSMO1, TOP6BL, HSD17B4, HOXB1, FGF6, KCNH2, IRS2, NDST1, ALAD, HSD17B7, LPCAT3, PIK3CA, SLC28A3

Decreased expression (116):
- FASTKD5 (FASTK mitochondrial RNA regulator 5)
- BAIAP2L2 (BAR/IMD domain containing adaptor protein 2 like 2)
- IDH3B (isocitrate dehydrogenase (NAD(+)) 3 non-catalytic subunit beta)
- IFNW1 (interferon omega 1)
- DPH2 (diphthamide biosynthesis 2)
- NME1 (NME/NM23 nucleoside diphosphate kinase 1)
- NUP155 (nucleoporin 155)
- XIC (X chromosome inactivation center)
- MRPS16 (mitochondrial ribosomal protein S16)
- TAS2R16 (taste 2 receptor member 16)
- CCNB1 (cyclin B1)
- SNRPB (small nuclear ribonucleoprotein polypeptides B and B1)
- NSFL1C (NSFL1 cofactor)
- COLEC10 (collectin subfamily member 10)
- CKMT2 (creatine kinase, mitochondrial 2)
- RAVER2 (ribonucleoprotein, PTB binding 2)
- VPS50 (VPS50 subunit of EARP/GARPII complex)
- EXOC6B (exocyst complex component 6B)
- ANXA13 (annexin A13)
- NUDT7 (nudix hydrolase 7)
- SLC4A7 (solute carrier family 4 member 7)
- RRH (retinal pigment epithelium-derived rhodopsin homolog)
- MCF2L2 (MCF.2 cell line derived transforming sequence-like 2)
- PBLD (phenazine biosynthesis like protein domain containing)
- TM4SF20 (transmembrane 4 L six family member 20)
- POLR3K (RNA polymerase III subunit K)
- ATP5MC1 (ATP synthase membrane subunit c locus 1)
- CSTF2 (cleavage stimulation factor subunit 2)
- ABI3BP (ABI family member 3 binding protein)
- ACVR2B-AS1 (ACVR2B antisense RNA 1)
- NECTIN3 (nectin cell adhesion molecule 3)
- TRIP13 (thyroid hormone receptor interactor 13)
- PPP1R3A (protein phosphatase 1 regulatory subunit 3A)
- RNASE1 (ribonuclease A family member 1, pancreatic)
- SEC14L5 (SEC14 like lipid binding 5)
- MNAT1 (MNAT1 component of CDK activating kinase)
- VPS72 (vacuolar protein sorting 72 homolog)
- MIA2 (MIA SH3 domain ER export factor 2)
- DAAM2 (dishevelled associated activator of morphogenesis 2)
- CASQ1 (calsequestrin 1)
- RBM28 (RNA binding motif protein 28)
- CAND2 (cullin associated and neddylation dissociated 2 (putative))
- MTMR8 (myotubularin related protein 8)
- MYOT (myotilin)
- GIPC2 (GIPC PDZ domain containing family member 2)
- SLC6A20 (solute carrier family 6 member 20)
- SCN1A (sodium voltage-gated channel alpha subunit 1)
- PHB1 (prohibitin 1)
- CD8B (CD8 subunit beta)
- BMX (BMX non-receptor tyrosine kinase)
- DYNC1I1 (dynein cytoplasmic 1 intermediate chain 1)
- DLX5 (distal-less homeobox 5)
- NABP1 (nucleic acid binding protein 1)
- KALRN (kalirin RhoGEF kinase)
- CCN3 (cellular communication network factor 3)
- NMBR (neuromedin B receptor)
- TIMM8A (translocase of inner mitochondrial membrane 8A)
- PLTP (phospholipid transfer protein)
- GPR85 (G protein-coupled receptor 85)
- MAGEC1 (MAGE family member C1)
- COL21A1 (collagen type XXI alpha 1 chain)
- OR10H3 (olfactory receptor family 10 subfamily H member 3)
- DOK5 (docking protein 5)
- MYBPC2 (myosin binding protein C2)
- SLC17A1 (solute carrier family 17 member 1)
- IFNA16 (interferon alpha 16)
- HCLS1 (hematopoietic cell-specific Lyn substrate 1)
- NLGN1 (neuroligin 1)
- SACS (sacsin molecular chaperone)
- HRC (histidine rich calcium binding protein)
- DLL3 (delta like canonical Notch ligand 3)
- ZNF589 (zinc finger protein 589)
- MAGOHB (mago homolog B, exon junction complex subunit)
- SLC13A1 (solute carrier family 13 member 1)
- PEX19 (peroxisomal biogenesis factor 19)
- HAS2 (hyaluronan synthase 2)
- MYOZ3 (myozenin 3)
- RCC1L (RCC1 like)
- BRIX1 (biogenesis of ribosomes BRX1)
- SNRNP25 (small nuclear ribonucleoprotein U11/U12 subunit 25)
- HMMR (hyaluronan mediated motility receptor)
- GTPBP4 (GTP binding protein 4)
- SCRG1 (stimulator of chondrogenesis 1)
- GPR19 (G protein-coupled receptor 19)
- FRMD4B (FERM domain containing 4B)
- SLCO2B1 (solute carrier organic anion transporter family member 2B1)
- CAPN3 (calpain 3)
- MAGEA8 (MAGE family member A8)
- TSR2 (TSR2 ribosome maturation factor)
- STAB1 (stabilin 1)
- FBXO22 (F-box protein 22)
- MRPL2 (mitochondrial ribosomal protein L2)
- CNPY3 (canopy FGF signaling regulator 3)
- VPS16 (VPS16 core subunit of CORVET and HOPS complexes)
- ZIC1 (Zic family zinc finger 1)
- ASPA (aspartoacylase)
- IL17RB (interleukin 17 receptor B)
- FLAD1 (flavin adenine dinucleotide synthetase 1)
- SMAD3 (SMAD family member 3)
- TCN2 (transcobalamin 2)
- STAG3L4 (STAG3 cohesin complex component like 4 (pseudogene))
- ZNF816 (zinc finger protein 816)
- MTTP (microsomal triglyceride transfer protein)
- RANBP6 (RAN binding protein 6)
- RPA4 (replication protein A4)
- PARG (poly(ADP-ribose) glycohydrolase)
- DRG1 (developmentally regulated GTP binding protein 1)
- LZTS1 (leucine zipper tumor suppressor 1)
- MYH1 (myosin heavy chain 1)
- BMP2 (bone morphogenetic protein 2)
- SV2C (synaptic vesicle glycoprotein 2C)
- KRT12 (keratin 12)
- APPL1 (adaptor protein, phosphotyrosine interacting with PH domain and leucine zipper 1)
- SLC10A2 (solute carrier family 10 member 2)
- RBKS (ribokinase)
- ZBTB20 (zinc finger and BTB domain containing 20)
